Organism: Homo sapiens
Source: Harmonizome dataset LINCS L1000 CMAP CRISPR Knockout Consensus Signatures
Set type: gene perturbation
Association: gene-gene associations by differential expression of gene A following perturbation of gene B
Measurement: gene expression by L1000 assay

Increased expression (250):
IFI6, IFI27, GPM6B, SCGB2A1, CEACAM1, IFI44L, SORBS1, FXYD3, IFIT1, LCP1, ABCA8, NRCAM, FABP5, ATP1A2, PEG3, ADH1B, MX1, PLAT, CLIC5, SLC26A2, ARID4A, KRT19, TCIM, DCN, ISG15,
SYBU, ATF3, MGP, MSX1, ZIC1, DMD, NEDD9, S100B, TUBB2B, EGR3, FABP4, TGFBR3, SFRP4, THBS1, LUM, IFITM1, CEMIP2, ECM2, CFI, KRT23, ACSL5, PLP1, TSPAN7, SPRED2, NR4A2,
ID3, ACTA2, LAMP3, PDZRN3, SLC26A3, RGCC, NRN1, TMEM47, OLFML3, FABP1, SRPX, CRABP1, MATN2, TSPAN8, CXADR, IFI44, EIF1AY, SCGB1D2, MEN1, SSPN, SCG5, EPCAM, EGR2, ACKR3, GUSBP3,
COLEC12, RSAD2, CDH1, MECOM, KLF5, BMP4, HEY1, AOC1, SCRG1, AZGP1, BAMBI, GRIA2, PRAME, SLPI, PPA1, MFAP5, EIF5, RELN, TAC1, NEBL, C14orf132, CNR1, PMP2, NT5E, CXCL12,
RARRES1, POSTN, SLC1A1, CD59, BEX4, FMOD, LTF, DNAJC12, NPY1R, RUNDC3B, ZG16, MAB21L2, SLC4A4, PRKAR2B, DCHS1, LGR5, CRYAB, GGH, EDN3, LIMCH1, ATP1A1, SEMA3B, FBLN5, STMN2, ADH5,
FCGBP, MAF, HSPA2, SNAI2, ASS1, CXCL14, EGFL6, REEP1, TOMM20, DKK3, UCHL1, SLN, PLA2G2A, ANK2, LPAR1, TOX3, PLN, MANSC1, TRIM22, SNHG32, PCSK5, PLCE1, MS4A12, CYP39A1, ANOS1,
PIP5K1B, LGALS3BP, CCL15, ITM2A, IGF1, GPM6A, ELOVL5, OXA1L, GABRP, PIEZO2, IL17RB, PTCH1, OLFM4, SPARCL1, MDK, ANK3, ANXA1, IFIH1, PROM1, DDR2, CA4, ABLIM1, ESR1, NPIPB3, SERPINA5,
ADAT1, MOXD1, BTG1, S100P, PCK1, TENT5A, OGN, PALMD, NLGN4X, SSBP2, EMP2, KDM5D, PADI2, CTDSPL, SOX17, TDP2, SELENBP1, ESRP1, ADH1C, CHRDL1, SEMA3G, COL4A5, CNN3, GNAS, LMCD1,
DDX60, ID4, PECR, PELI1, MAPK1IP1L, MAP2K6, FGF9, ACYP2, COL21A1, CD83, SH3BGR, OAT, FEZ1, MMP8, SH3YL1, SAT1, GPA33, PAM, IL1R1, TRIM36, CXCL8, MEG3, HPGD, EIF5A, HBB,
C3, ASPN, DDIT4, KIFAP3, SCGB2A2, CEACAM6, PBLD, COL14A1, ABCG2, CDO1, TMEM100, TSPAN3, PITX3, DDX3Y, ATP2B4, SCUBE2, LAMA4, RUNX1T1, COL3A1, A2M, TMOD1, GAP43, FZD3, PDIA3, CD69

Decreased expression (249):
ATP6V1D, IKZF1, FGFR3, RHOB, EFHD2, COPS7A, BLNK, SIRT3, ALDH2, SMC1A, COL6A2, SLC38A1, GZMK, GSTM2, FXYD2, KLK11, SLC6A8, CSK, PNPLA6, XIC, MBOAT7, HOXC6, RHCG, SH3TC1, NRGN,
CXCL9, SPON2, KCNJ16, PAN2, ARG2, PLXNB2, MMP2, TM9SF3, PDZK1IP1, SPRR3, HOXC10, SRC, SPRR2B, WASHC4, TMPRSS11D, SCAND1, NOTCH2, GTF3C1, GSTP1, FASN, VCAM1, SERPINB3, DSE, COL1A1, TNS3,
PRF1, UBE2S, CPS1, NUMA1, CCR2, RABEP2, TYMP, CDC42BPB, KCNJ15, CHMP6, CTBP2, CEP55, CIT, CCDC92, TPSAB1, ANPEP, MAZ, S100A12, IL7R, COL6A1, GAA, GSTM1, TGFBI, MOK, GNAO1,
FAAH, ZBTB18, DCXR, BCL2L1, GTPBP1, POU2AF1, LOXL2, KLK12, TGM2, MAGEB2, SERPINB4, LSS, KIF18B, NKX3-1, DUOX2, ACSL1, MAP3K3, MED16, FSD1, ARHGEF4, INTS1, TBL1X, TMEM243, SLC4A2, SF3A2,
LILRB2, CLIC3, HSPB1, HYOU1, MAGEA3, CPNE1, STXBP2, PLK1, SPRR1A, COL4A2, SLCO4A1, HMGN3, GNG11, PAX5, GTSE1, AP3D1, LDOC1, SMCO4, LMNB2, ALOX12, HIP1R, RXRA, HGS, SPOCK1, CD8A,
CDC34, ENG, CORO1B, BSG, CAPG, ALDH4A1, NADK, GZMH, SUV39H1, YWHAE, ZNF185, GNLY, CNN2, ACD, MAD1L1, HPN, NKG7, BCAT2, SHMT2, UBXN6, STAT4, CRYBG3, GZMA, PSCA, CDC42EP1,
GSTA1, NCAPG, AKR7A2, TXLNA, INSR, CHKB, GZMB, MAP7, TRIM28, EIF3B, NHERF1, EZR, SH3GL1, CRCT1, TYK2, ATN1, MZB1, POR, IRF4, CRNN, ADGRE1, NUCB1, POLD2, NSMF, MINK1,
SLC25A11, ACO1, CA12, PPFIA1, SMURF2, CDK5RAP3, LGALS2, MCM5, KLF13, UBE2M, UBA1, KRT18, YTHDF1, SHB, CERK, CDH16, MXRA7, AURKB, TGFB1, STRN4, CSF1R, KLK13, SPRR1B, NPLOC4, SPATA20,
CYTH4, CST3, BCR, SULT1C2, RBM47, HDAC5, XAB2, CCL5, STC1, WBP2, ADGRE2, CLEC10A, TBC1D16, CENPT, RAB1B, PIP5K1C, LRP8, SPEN, IL18, MPRIP, SLC37A4, POLRMT, PIEZO1, CBX6, TGM3,
PCYT2, CCS, DVL1, KDM5C, FOXM1, CNNM3, RNF11, HHEX, SLC27A3, VARS1, RDH11, FLOT2, WDTC1, AKR7A3, RBM14, BIK, SBNO2, MAGEA12, FPR1, ELK3, NPTX2, TBC1D10B, MDFIC, CD79A

Gene list: ICAM5
intercellular adhesion molecule 5, telencephalin. The protein encoded by this gene is a member of the intercellular adhesion molecule (ICAM) family. All ICAM proteins are type I transmembrane glycoproteins, contain 2-9 immunoglobulin-like C2-type domains, and bind to the leukocyte adhesion LFA-1 protein. This protein is expressed on the surface of telencephalic neurons and displays two types of adhesion activity, homophilic binding between neurons and heterophilic binding between neurons and leukocytes. It may be a critical component in neuron-microglial cell interactions in the course of normal development or as part of neurodegenerative diseases. [provided by RefSeq, Jul 2008] (NCBI Entrez Gene Database, 7087)
Link: https://ncbi.nlm.nih.gov/gene/7087
